Organism: Homo sapiens
Source: KEA3, L1000FWD kinase drug targets library
Content: genes that change under drugs that target the kinase (L1000)

Genes (433):
TSC22D1, IGFBP2, HYOU1, AKAP12, ZNF91, ADCY1, GARS1, IGHM, AURKA, PLBD1, ZNF586, ZBED1, NIBAN1, PLA2G2A, GPHN, CCP110, EPHX1, CAST, SNHG14, KLHL24, PHLDA1, FNDC3B, AKR1B10, AARS1, IRS1,
LEFTY1, SNAPC1, IGFBP1, CDC20, PTP4A2, KLF6, SPARC, CD36, IFI16, TM4SF1, LTBP3, TNFAIP2, LY96, CRYBG1, HACD2, IRF8, AQP3, KDM3A, EXPH5, SCGB2A1, CALML3, GPER1, HSD17B6, JAM3, PPP3CA,
ANKRD27, IER3, PCBP2, MYC, SLC24A3, IFITM1, PXMP2, SMURF2, LTF, PDE10A, VWF, SNN, CHMP4A, KIZ, FOLR1, FLRT3, CNR1, TF, UQCRFS1, BID, GPSM2, ABCC4, FZD5, MYO5C, ANXA2,
PLEKHF2, EIF1AY, MAT2A, LGALS1, CDH3, MAGEA6, ZFP36, DLGAP5, AMACR, CCL13, TM4SF20, MTHFD2, SLC16A2, RBMS1, COLEC11, FOSL1, COL6A2, TST, HAPLN1, ENAH, TFAP2A, FASTKD5, EPHA2, YARS1, MKNK1,
EGR1, INPP4B, PCDH9, CD177, SELENOP, CADM1, IFRD1, MRTFB, CLEC2B, BCHE, TPSAB1, PLCB3, TBCB, PIK3R1, TRPS1, ST3GAL5, DDX17, H2BC4, MTUS1, SERTAD2, PHIP, CHAC1, IGFBP5, S100A12, CASP6,
SKP2, CA2, THBS2, PSAT1, H2AX, TSPYL5, PNMA1, HMGB2, PRKCB, FADS1, PTX3, VAV3, VRK1, CXCL10, COXFA4L2, TFPI, CEACAM7, MUC5AC, RAB2A, EPHA4, GSTO1, EIF4G1, PLPBP, VIM, PDLIM4,
DPYSL3, IL24, TRIB3, STAR, PARM1, EIF4A1, DUSP2, ASS1, SULT1C2, KIAA0040, QRSL1, PTGER3, TFF3, LTBP1, NUP85, HPGD, CD38, DBN1, RBBP7, SFRP1, HOXC6, XIST, FGG, ERI2, SPATA2,
ATP1A1, GALNT10, PAIP1, HMGB3, CRISP3, MBOAT7, PCDH7, FHL2, CANT1, CDKN3, SQSTM1, PTCH1, MAP1B, MAP2K3, MSH6, RBBP6, CFI, LMO3, SLC7A1, C5AR1, FOXF2, SLC4A4, TOP2A, UCHL1, NPL,
TCF3, EVI2A, FAP, NT5E, DDX42, PSMD10, KRT4, CD24, TXNDC9, ARL3, CA1, PRKCH, RAP2C, CKB, SH3GLB1, GLUL, RASGRP1, DUOX2, MAFF, TNS1, ATF3, GCNT1, CTSZ, PCTP, TPSB2,
BACE2, EIF3K, YBX3, NES, DNAJB1, NPTX2, TMC6, INHBE, TMEM147, BHLHE40, BACH1, SFN, CALM1, IFIT1, CFB, ZC3H14, ICAM1, EFNB2, NSG1, PLAAT1, MAP2K6, SGK1, POSTN, FAIM, METTL3,
NDUFS4, CGA, CD55, ACSL3, SLC25A15, DIPK1A, SHMT2, ASNS, CEACAM5, CSRP1, ITGA5, LAPTM4B, MAGEA12, FBXO11, SLC7A11, TPBG, SFTPC, STK26, MBP, SEC14L1, REXO2, IL13RA2, HCAR3, DAPK1, SLC6A15,
ANPEP, KRT13, PBK, SATB2, CEBPG, ALDH1A1, SDCBP, SPOCK2, TLE1, SUV39H1, F2RL1, MSLN, AKR1B1, RRBP1, ABCG2, RBPMS, CARS1, LBP, RAD51C, PENK, VAT1, CPM, BEX3, SCO2, EFHD1,
MCOLN1, VTCN1, GINS1, METTL13, IRF9, CXCL9, TNPO1, FGFR1, KAZN, BCL6, SLC38A1, SSBP2, JUND, MYBL1, TRHDE, CTSH, SERPINI1, SLC39A6, HDLBP, PSTPIP2, PAPSS2, PARP2, CCDC92, HNMT, SVIL,
FOSL2, VAMP8, TSEN2, CCL20, APP, NEFL, GOLT1B, NUDT21, CAV1, DAB2, SIPA1L1, CEP55, PNISR, CXCL6, COL6A1, DDIT4, CTDSPL2, MEF2C, GRIA2, FXYD2, DNAJC12, FABP6, PFKFB3, CCL4, CD59,
HSPA13, ACOX2, ID3, PELI1, CXCL8, LCN2, TOX3, ATP2A2, SLC2A4RG, BIRC2, RARRES1, RGS5, NAT1, IER5, DAD1, XYLT1, CLIC4, PSMD2, PLAT, IQGAP2, VNN1, CDH1, VCAM1, GJA1, CFH,
CDK1, MYB, SULF1, CASP10, SGPP1, S100A14, ESR1, SCGB1D2, MLPH, EEF1A2, ALDOB, P3H2, TLR4, HERPUD1, CHRNA3, B4GALT5, TMC5, GABARAPL1, GATA3, SLC39A8, PAN2, GTPBP8, BCL2A1, USP34, MGAM,
CRISPLD2, CEACAM6, BPHL, MS4A12, CHIC2, PRAME, ARG2, CFD, KLF4, HOXA10, REEP1, NRG1, DDIT3, S100A11, SOD2, SARS1, DEPTOR, BCAT1, IGL, ANOS1, LTBP4, SYNPO, CKS2, ANK3, ACSL4,
RRAGD, SYNE3, SERPINE1, HSPG2, SERPINA1, IDI1, IARS1, PDGFC

Set: CAMK2A CPC016 HEPG2 6H:BRD-K93480852-001-02-2:10
